Organism: Homo sapiens
Source: ChEA3 benchmark signatures
Content: genes that go up after a single transcription factor is knocked out, knocked down or overexpressed (GEO study)

Genes (125):
AARS1 ACTB ACTG1 ADAR ALDOA ATP5F1B ATXN2L B2M BSG BST2 CA12 CD24 CFL1 CLCN7 CLPTM1L CLU CNN3 CTNNB1 DDR1 DDX60 DHX58 DTX3L DYNC2I2 EIF4A2 ENO1
FLNA FOXM1 GAPDH GRINA GTPBP2 H1-0 HELZ2 HLA-B HLA-C HLA-E HNRNPF HNRNPL HR HSPA5 HSPA9 IFI27 IFI6 IFIH1 IFIT1 IFIT2 IFIT3 IFIT5 IFITM1 JUP KCTD3
KIF22 KRT18 KRT19 KRT8 LAMA5 LAMB3 LAMP1 LAMP2 LAMP3 LAP3 LGALS3BP LMNA LMNB1 LONP1 MT-CO2 MT-ND1 MT-ND4 MT-ND5 MT-ND6 MX1 MYL6 NHERF1 NIBAN2 NPIPA1 NPM1
NR3C1 OAS1 OAS2 OAS3 OASL PARP10 PARP14 PARP9 PFKP PGAM4 PHGDH PKD1P1 PKM PLSCR1 PML PPIA PRPF19 PRSS8 PUF60 RAP2C RBCK1 RIGI RNASE1 RNF187 RNF213
RPL41 RPL8 RRM2 SAMHD1 SAPCD2 SARS2 SDHA SEPHS2 SERBP1 SHISA5 SHMT2 SLC12A7 SLC16A3 SREBF1 STAT1 STAT2 TAGLN2 TMEM132A TMSB4X TRIB3 TUBB4B UAP1L1 UBE2L6 USP18 WARS1

Experiment: LIN28A SIRNA MCF7 HUMAN GSE71012 RNASEQ UP
